# Genes Changed In Pizotifen Treated STHdhQ111 Vs Control GSE129143

Organism: Mus musculus
Source: Enrichr library HDSigDB Mouse 2021
Set type: gene signatures collected for Huntington's disease research
Resource: https://www.hdinhd.org/

Genes (1771):
A4galt, Aacs, Aak1, Aatk, Abca2, Abca9, Abcd1, Abcg2, Abhd1, Abhd13, Abhd14b, Abhd6, Abl1, Ablim1, Acaa2, Acacb, Acad11, Acad12, Acadm, Acads, Acadsb, Acadvl, Acat2, Acbd3, Acer3,
Acly, Acot1, Acsl3, Acsl4, Acss2, Acvr1b, Adam15, Adam19, Adamts7, Adcy9, Add1, Adnp, Adpgk, Adrm1, Afap1, Afap1l2, Agbl5, Agfg1, Ago1, Ago2, Agpat5, Agrn, Agtr2, Ahdc1, Aig1,
Aimp2, Ak3, Ak4, Akap13, Akt1s1, Aldh18a1, Aldh1l2, Aldh2, Aldh3b1, Alg1, Alg11, Alg2, Alg5, Alms1, Amer1, Amigo1, Amigo3, Amotl1, Angpt1, Angptl6, Ank2, Ank3, Ankrd1, Ankrd12, Ankrd35,
Ankrd44, Ankrd52, Ano6, Anp32b, Anpep, Antxr1, Anxa3, Aoc3, Ap2a2, Ap2b1, Ap3m1, Ap3m2, Apbb1, Apc2, Apcdd1, Apex1, Arcn1, Arf1, Arf4, Arfgap1, Arfip1, Arfip2, Arhgap10, Arhgap18, Arhgap19,
Arhgap22, Arhgap28, Arhgap29, Arhgap31, Arhgap35, Arhgef11, Arhgef12, Arhgef17, Arhgef19, Arhgef39, Arhgef40, Arhgef9, Arid1a, Arl1, Arl14ep, Arl8b, Armcx1, Armcx2, Armcx3, Arnt, Arpin, Arrb1, Arrdc4, Asah1, Asah2,
Asap3, Asns, Aspm, Atf3, Atf4, Atf5, Atf6, Atf7ip, Atg14, Atg2a, Atoh8, Atp1b1, Atp1b2, Atp1b3, Atp2b1, Atp2b4, Atp6ap1, Atp6ap2, Atp6v0a1, Atp6v0b, Atp6v0c, Atp6v1b2, Atp6v1c1, Atp6v1d, Atp6v1h,
Atp7a, Atp8b2, Atrnl1, Atxn10, Atxn1l, Azin1, B4galt7, Bace1, Bach1, Bag2, Bahcc1, Baiap2, Basp1, Bbs1, Bbs12, Bbs2, Bbs9, Bbx, Bcas3, Bcat1, Bcat2, Bckdha, Bckdk, Bcl2l11, Bcl2l13,
Bcl6b, Bcl9, Bcl9l, Bcorl1, Bcr, Bdh1, Bet1l, Bhlhe40, Bicra, Bloc1s4, Bmf, Bnc2, Bnip3, Bnip3l, Bphl, Brd7, Brix1, Brme1, Btbd10, Btbd2, Btg3, Bud31, C1galt1c1, C1qbp, C1qtnf1,
C1qtnf12, C1qtnf3, C2cd3, Cacna1a, Cacna1g, Calcoco1, Calcrl, Calm3, Calml4, Calr, Calu, Camk1d, Cand2, Canx, Capn1, Capn2, Capn5, Caskin1, Casp12, Casp2, Castor1, Cbarp, Cbfa2t2, Cblb, Cbx2,
Cbx5, Cbx6, Cc2d1a, Ccar1, Ccar2, Ccdc127, Ccdc47, Ccdc59, Ccdc74a, Ccdc86, Ccdc90b, Ccn2, Ccn4, Ccnd2, Ccnh, Ccnj, Cd164, Cd300lb, Cd44, Cd9, Cdc25a, Cdc42ep1, Cdh17, Cdipt, Cdk11b,
Cdk19, Cdk2ap1rt, Cdk8, Cdkl3, Cdkl5, Cdkn1b, Cdon, Cdr2, Cds1, Cdsn, Cebpb, Cebpd, Cebpg, Celf4, Celf5, Cenpp, Cep104, Cep131, Cep43, Cep57, Cep68, Cep89, Cep97, Cers4, Cers6,
Cfap300, Cfap43, Cfhr4, Cflar, Cfp, Cgnl1, Cgref1, Chac1, Chchd4, Chd3, Chd7, Chd8, Chd9, Chka, Chpf, Chpf2, Chrd, Chrnb1, Chst12, Ciart, Cib2, Cinp, Cirbp, Cisd2, Cited2,
Ckap4, Ckap5, Ckb, Clcn4, Clcn7, Cldn12, Clint1, Clmp, Cln5, Cln8, Clp1, Clptm1l, Cltc, Cmas, Cmtm3, Cndp2, Cnot1, Coa5, Cog4, Coil, Col11a1, Col1a2, Col3a1, Col6a1, Col6a2,
Col8a1, Colec12, Commd8, Copa, Copb1, Copb2, Cope, Copg1, Cops7a, Coq10b, Coq8a, Coq9, Cpne8, Cpox, Cpt1a, Cpt2, Cr1l, Crcp, Creb3, Creb3l1, Creb3l2, Creg1, Creld2, Crkl, Crls1,
Crocc, Crtc1, Cry1, Cry2, Crybg1, Csad, Csgalnact1, Csgalnact2, Csrnp2, Csrp1, Csrp2, Cstb, Ctc1, Ctdsp1, Ctdsp2, Ctdspl, Cth, Ctif, Ctnnal1, Ctnnbip1, Ctnnd1, Ctns, Ctsa, Ctsd, Ctsl,
Ctsz, Ctu2, Ctxn1, Cux1, Cxadr, Cxcl16, Cxxc5, Cyb5r1, Cycs, Cyfip1, Cyp20a1, Cyp26b1, Cyp39a1, Cyren, Cystm1, Dab2, Dab2ip, Dad1, Dbn1, Dcaf10, Dcaf5, Dcaf8, Dcbld2, Dclk1, Dcun1d5,
Dda1, Ddah2, Ddit3, Ddr1, Ddx18, Ddx20, Ddx39a, Ddx6, Dennd2a, Dennd4c, Dennd5a, Dennd5b, Derl1, Dgkh, Dhcr24, Dhcr7, Dhfr, Dhrs3, Dhrs7, Diablo, Dip2a, Dip2b, Dipk1a, Dixdc1, Dlg1,
Dlg4, Dlg5, Dnah14, Dnajb11, Dnajb9, Dnajc1, Dnajc2, Dnajc25, Dnajc3, Dnm1, Dnmbp, Dock1, Dock6, Dock7, Dok4, Dpp7, Dpt, Dpy19l3, Drg2, Dstyk, Dusp1, Dusp3, Dusp4, Dusp5, Dusp6,
Dync2h1, Dync2li1, Dyrk1b, Dyrk3, Ebf1, Ebp, Ech1, Echdc1, Eef1akmt4, Egfr, Ehd2, Ehmt2, Eif1, Eif1ad, Eif2ak3, Eif2s1, Eif2s2, Eif3c, Eif3d, Eif4a1, Eif4b, Eif4ebp1, Eif4ebp2, Eif5, Eif5a,
Elovl1, Elovl4, Elovl5, Elovl6, Elp5, Emc3, Emc4, Emc7, Emp3, Enpep, Enpp2, Enpp5, Entpd7, Epb41l1, Epb41l5, Epha2, Ephb3, Ephb4, Epn3, Eps15l1, Eps8, Ereg, Erg28, Ergic2, Erlec1,
Ero1a, Erp44, Esd, Esyt2, Etf1, Etv4, Etv5, Evc, Evi2a, Evi5l, Exoc2, Exoc3, F2r, Faap100, Fads3, Fam110c, Fam120c, Fam168a, Fam169a, Fam20b, Fam219b, Fam50a, Fam53b, Fam98a, Fan1,
Fancb, Far1, Far2, Farsb, Fasn, Fastkd3, Fbxl20, Fbxo10, Fbxo2, Fbxo31, Fbxo32, Fbxo33, Fdft1, Fdps, Fech, Fetub, Fgd1, Fgf21, Fgf7, Fgfbp1, Fhdc1, Fhod1, Ficd, Fignl2, Fip1l1,
Fkbp10, Fkbp11, Fkbp14, Fkbp1a, Fkbp7, Flii, Flot1, Flt1, Flt4, Flvcr1, Fmnl2, Fmnl3, Fnbp1, Fnip2, Fosl1, Foxc1, Foxk1, Foxo1, Frrs1, Fuca2, Furin, Fut10, Fxyd5, Fyco1, Fzd2,
Gaa, Gab1, Gadd45a, Gal3st1, Galc, Gale, Galm, Galnt3, Gamt, Ganc, Garem2, Gas1, Gask1b, Gatd1, Gch1, Gdf15, Gdi1, Gdnf, Gdpd5, Get3, Ggcx, Ggnbp2, Ghitm, Gipc3, Gla,
Gli2, Gli3, Glod4, Glt8d2, Glud1, Gmppa, Gmppb, Gng7, Gnl2, Gnl3, Gnpat, Gnpda1, Gnpnat1, Gns, Golga3, Golga5, Golga7, Golph3, Golt1b, Gorasp2, Gosr1, Gosr2, Got1, Gpn2, Gpnmb,
Gpr137b, Gpr161, Gpr180, Gpr39, Gprc5a, Gprc5c, Gpsm1, Gpsm2, Gpt2, Greb1l, Grem1, Grpel2, Gsdme, Gsn, Gsr, Gstm2, Gstm7, Gsto1, Gtf2h1, Gtf2i, Gtf3c4, Gtf3c5, Gtpbp1, Hacd4, Hadha,
Hadhb, Hapln4, Haus6, Hax1, Hbegf, Hbs1l, Hccs, Hcfc1, Hdac11, Hectd3, Hectd4, Heg1, Helq, Herc2, Herpud1, Hexa, Higd1a, Hint3, Hip1, Hipk2, Hivep1, Hk2, Hlf, Hmbox1, Hmga2,
Hmgcr, Hmgcs1, Hmgxb4, Hmox1, Hnrnpa3, Hnrnpab, Hnrnpf, Hopx, Hoxb9, Hscb, Hsd17b12, Hsd17b7, Hsp90aa1, Hsp90b1, Hspa12a, Hspa4, Hspa5, Hspa9, Hspg2, Htt, Hvcn1, Hyou1, Ica1l, Idh3a, Idi1-ps1,
Ier3, Iffo1, Ifitm2, Ifnar2, Ifngr1, Ifrd1, Ift122, Ift140, Ift20, Igf2bp1, Igfbp3, Igfbp7, Ikbip, Il1rl1, Il1rn, Impact, Inppl1, Insig1, Ipo9, Iqce, Iqsec2, Irak1bp1, Irf2, Irf2bp2, Irs1,
Irx2, Itgb7, Itpkb, Ivd, Jade1, Jade2, Jagn1, Jak2, Jarid2, Jmjd6, Jmjd7, Jtb, Jun, Kalrn, Kank2, Kank3, Kat6a, Kat6b, Katnbl1, Kcnk5, Kcnn4, Kcnq1ot1, Kctd17, Kctd20, Kdelr2,
Kdelr3, Kdm2a, Kdm2b, Kdm3b, Kdm5b, Kdm5c, Kdm6b, Kdm7a, Kdsr, Khnyn, Kif13b, Kif14, Kif16b, Kif1a, Kif1b, Kiz, Klc4, Klf10, Klf3, Klf4, Klf7, Klf9, Klhdc10, Klhl11, Klhl20,
Klhl21, Klhl30, Klhl5, Kmt2c, Knstrn, Kremen1, Krt80, L3mbtl3, Lactb, Lactb2, Lamc2, Lamp1, Lancl2, Lap3, Larp1b, Larp4, Lbh, Lbr, Lclat1, Ldb1, Ldlr, Leprotl1, Lfng, Lgals3, Lgr4,
Lhfpl2, Lhx9, Lif, Lima1, Limch1, Lipg, Lix1l, Llgl1, Llph, Lman1, Lmbrd1, Lmnb1, Lonp1, Lonp2, Lox, Loxl3, Lpar1, Lpar4, Lpcat3, Lpin1, Lrch1, Lrp1, Lrp4, Lrp6, Lrp8,
Lrrc17, Lrrc27, Lrrc59, Lrrc75a, Lrrcc1, Lrrfip1, Lrrk1, Lrrk2, Lrsam1, Lss, Ltbp4, Ltv1, Lurap1, Lyar, Lynx1, M6pr, Macroh2a2, Maff, Mafg, Mafk, Magt1, Mak16, Malat1, Maml2, Maml3,
Man2a2, Manf, Maoa, Map1a, Map3k12, Map3k3, Mapk3, Mapk6, Mapk8ip1, Mapkbp1, Mapre3, Marchf3, Marcks, Marf1, Mark2, Mars1, Mast3, Matn2, Max, Mbnl3, Mbtps1, Mccc2, Mcl1, Mcm9, Mcoln1,
Mdc1, Mdfic, Me1, Meak7, Mecom, Mecp2, Med10, Med25, Med8, Megf8, Meis1, Mettl1, Mex3a, Mfap5, Mfge8, Mfsd1, Mfsd11, Mgat3, Mgst2, Mgst3, Mia3, Mid1, Mid1ip1, Mideas, Mif,
Mindy3, Mindy4, Mink1, Mllt11, Mllt3, Mlxip, Mmp15, Morc4, Morf4l2, Mpdz, Mphosph6, Mphosph8, Mrnip, Mrps18b, Mrps22, Msi2, Msl1, Msln, Msmo1, mt-Tl1, Mtbp, Mtch2, Mtcl2, Mtdh, Mtfr1,
Mthfd1l, Mthfd2, Mtmr10, Mttp, Mturn, Mtus2, Mvd, Mvk, Mxd1, Myl12b, Myl6b, Mylip, Mynn, Myo18a, Myo1h, Myrf, Mzf1, N4bp1, Naa15, Naa50, Nabp1, Nacc2, Nadk2, Naglu, Napa,
Naprt, Nav1, Ncapd2, Ncbp3, Nckap5, Ncln, Ncoa1, Ncoa3, Ncoa4, Ncor1, Ncor2, Nde1, Ndel1, Ndfip2, Ndrg3, Ndst1, Ndufs1, Nectin1, Nedd4, Nek4, Nek6, Nek9, Neu1, Nfe2l1, Nfia,
Nfic, Nfil3, Nfix, Nfs1, Ngf, Ngly1, Nhp2, Nhsl2, Nipal1, Nipsnap2, Nisch, Nkrf, Nme4, Nmt2, Nnt, Noc2l, Noct, Nol9, Nolc1, Nop14, Notch1, Notch2, Npc1, Nphp1, Nr4a1,
Nr4a2, Nr4a3, Nrp1, Nrp2, Nscme3l, Nsd1, Nsd2, Nsdhl, Nsun2, Nt5c2, Nt5e, Nuak2, Nucb2, Nucleolin, Nudt4, Nufip1, Numa1, Nup107, Nup210, Nup50, Nupr1, Nus1, Nynrin, Oat, Odc1,
Ola1, Olfml3, Oplah, Orc1, Orc4, Osbpl5, Osr2, Ostc, Ostm1, Oxnad1, Oxsm, P3h1, P4ha1, P4ha2, P4hb, Pabpc4, Pak1, Pak1ip1, Pak3, Pald1, Palld, Palm, Papss2, Parva, Pax9,
Pbx1, Pbx2, Pbx3, Pcbp4, Pcdhgc3, Pcdhgc4, Pcgf2, Pcif1, Pck2, Pcm1, Pcsk9, Pcyt2, Pdcd6, Pdcl3, Pde4a, Pde6d, Pdia3, Pdia5, Pdia6, Pdk2, Pdp1, Pdp2, Pdpr, Pdxdc1, Peg10,
Pex11b, Pex5, Pfkm, Pgam1, Pggt1b, Pgk1, Pgm3, Pgp, Pgrmc1, Pgrmc2, Phc3, Phf10, Phf19, Phf21a, Phgdh, Phlpp1, Phospho1, Phtf1, Pi4k2b, Pias3, Pigm, Pik3c2b, Pik3c3, Pik3ip1, Pik3r2,
Pim1, Pink1, Pip4p1, Pip5k1c, Pla2g12a, Plaur, Plcb1, Plcb3, Plcd1, Plec, Plekha2, Plekhg1, Plekhg4, Plekhg5, Plekhm3, Plekho2, Plk3, Plpp5, Plscr3, Plscr4, Plxna3, Plxnb1, Plxnb2, Pmaip1, Pmepa1,
Pmvk, Pnkd, Pno1, Poc1b, Pofut2, Polr1e, Polr1f, Polr2a, Polr3d, Polr3gl, Pomt1, Pon2, Por, Pou2f1, Pou6f1, Ppa1, Ppan, Pparg, Ppib, Ppic, Ppif, Ppip5k1, Ppl, Ppm1d, Ppp1r13b,
Ppp1r15a, Ppp1r15b, Ppp1r9b, Ppp2cb, Ppp2r5a, Ppp2r5d, Ppp4r2, Ppp6r2, Ppp6r3, Pptc7, Pradc1, Prdx2, Prdx6, Prelid3a, Prelp, Prkacb, Prkg2, Prkra, Prkrip1, Prpf3, Prr12, Prr14l, Prrc1, Prrc2b, Prrx1,
Prrx2, Psat1, Pskh1, Psma1, Psmc1, Psmc2, Psmc4, Psmc6, Psmd1, Psmd11, Psmd12, Psmd14, Psmd3, Psmd8, Psph, Ptar1, Ptcd1, Ptch1, Ptges3, Ptgfr, Ptgfrn, Ptgs2, Ptp4a1, Ptp4a3, Ptpn14,
Ptprj, Ptprs, Pttg1ip, Pvr, Pxn, Pycr1, R3hdm2, Rab11fip2, Rab11fip4, Rab13, Rab1a, Rab2a, Rab32, Rab39b, Rab3d, Rab3il1, Rab5a, Rab5b, Rab5if, Rabif, Rad18, Rad23b, Rad54l2, Rad9a, Radil,
Rae1, Ralgds, Ramp3, Ranbp10, Ranbp9, Rap1gap, Rap2b, Rara, Rasip1, Rassf2, Rassf3, Rbfox2, Rbl2, Rbm25, Rbm34, Rbms2, Rbms3, Rcan1, Rcl1, Rcn1, Rcn3, Rdh11, Rdh13, Rdm1, Reep4,
Rer1, Retreg1, Rexo2, Rfx5, Rgma, Rgs12, Rhbdd1, Rheb, Rhoq, Rhou, Ric1, Ric8a, Rin3, Riok2, Rlim, Rmc1, Rnd1, Rnd3, Rnf11, Rnf121, Rnf122, Rnf123, Rnf135, Rnf144b, Rnf149,
Rnf216, Rnft1, Rnft2, Rnmt, Rock1, Rpap1, Rpn1, Rpn2, Rpp40, Rps19bp1, Rraga, Rragc, Rragd, Rrbp1, Rsf1, Rsph1, Rspo3, Rtl5, Rtn4r, Rubcn, Rundc3b, Runx1, Rusc2, Rxra, Rxylt1,
S100a1, S100a10, S100pbp, Sack1g, Sall2, Samd14, Sar1a, Sar1b, Saraf, Sat1, Sbf1, Sbk1, Sc5d, Scamp2, Scaper, Sco2, Scube3, Sdad1, Sdc3, Sdf2l1, Sdha, Sec13, Sec14l1, Sec22b, Sec23a,
Sec24a, Sec24d, Sec31a, Sec61a1, Sec61a2, Selenoi, Selenok, Selenoo, Selenop, Selenos, Selp, Sema3f, Sema7a, Senp1, Senp7, Sephs1, Septin6, Septin9, Serhl, Serp1, Serpine1, Sertad4, Sesn1, Sesn2, Sesn3,
Setd1b, Setd7, Sfxn3, Sgk1, Sgms2, Sgsm1, Sgsm2, Sgtb, Sh3bp5, Sh3d19, Sh3kbp1, Sh3pxd2a, Sh3pxd2b, Shc1, Shmt2, Shroom3, Siah2, Sidt2, Sigmar1, Sik2, Sik3, Sil1, Sipa1l1, Sir2l1, Six4,
Skil, Slc10a3, Slc12a5, Slc15a4, Slc16a1, Slc1a2, Slc1a4, Slc1a5, Slc20a1, Slc20a2, Slc25a1, Slc25a12, Slc25a25, Slc25a33, Slc25a5, Slc26a2, Slc2a1, Slc2a6, Slc30a5, Slc31a1, Slc35a2, Slc35b1, Slc35c1, Slc35d1, Slc35e1,
Slc35e4, Slc38a1, Slc39a10, Slc39a6, Slc39a7, Slc3a2, Slc41a2, Slc44a2, Slc5a6, Slc61a1, Slc66a1, Slc6a8, Slc6a9, Slc7a1, Slc7a11, Slc7a5, Slco4a1, Slit3, Smad2, Smad3, Smad5, Smarca2, Smarca4, Smarcc1, Smarcc2,
Smarcd1, Smarcd2, Smg6, Smndc1, Smo, Smyd4, Smyd5, Snapc3, Sned1, Sntb2, Snx27, Soat1, Socs3, Sorbs3, Sos2, Sox4, Spacdr, Spag4, Spag5, Spcs3, Spin1, Spns1, Spon2, Spp1, Spred2,
Spry4, Spryd3, Sptan1, Sptlc1, Spty2d1, Sqle, Sqstm1, Sra1, Srgap2, Srm, Srpk1, Srprb, Srpx2, Srxn1, Ssbp2, Ssbp3, Ssc5d, Ssh1, Sspn, Ssr1, Ssr3, Ssr4, St3gal2, St3gal3, St7,
St8sia2, Stambpl1, Stard4, Stard5, Stat5a, Stat5b, Stbd1, Stc2, Steap1, Stk3, Stk38l, Ston1, Strap, Strbp, Stt3a, Stx3, Sub1, Sufu, Surf4, Sybu, Sympk, Syncrip, Syne3, Syngap1, Synrg,
Sys1, Sytl1, Syvn1, Taf4b, Taf6, Taok2, Tapt1, Tarbp1, Tax1bp1, Tbc1d14, Tbc1d16, Tbc1d2, Tbc1d32, Tbc1d9b, Tbl1xr1, Tbl2, Tbrg1, Tbrg4, Tcaf1, Tcea3, Tceal8, Tceanc, Tcf12, Tcf3, Tcf7l1,
Tcof1, Tctn2, Tdg, Tead2, Tead3, Tecr, Tef, Tent2, Tent5a, Tent5b, Tep1, Tet1, Tet3, Tfap2a, Tfcp2, Tfdp2, Tfg, Tfrc, Tgfbi, Tgfbr3, Thap2, Thbs3, Thoc6, Thra, Thsd7a,
Tiam2, Timcc, Timm10, Timp1, Timp2, Tlcd1, Tle3, Tle5, Tle6, Tln1, Tlr2, Tm9sf2, Tmed2, Tmed3, Tmed5, Tmed7, Tmed9, Tmem109, Tmem120b, Tmem126a, Tmem131l, Tmem135, Tmem144, Tmem151a, Tmem154,
Tmem164, Tmem165, Tmem183a, Tmem200b, Tmem209, Tmem214, Tmem248, Tmem259, Tmem263, Tmem268, Tmem33, Tmem39a, Tmem41b, Tmem44, Tmem63a, Tmem68, Tmem80, Tmem8b, Tmem94, Tmem97, Tmf1, Tmpo, Tmx1, Tmx2, Tnfaip1,
Tnfaip2, Tnfrsf10b, Tnfrsf12a, Tnfsf9, Tnk2, Tnks, Tnrc18, Tnrc6b, Tnrc6c, Tns1, Tns3, Toe1, Tom1, Tomm20, Tomm40, Tomm5, Topors, Tpm1, Tpm2, Tpp1, Tpst2, Traip, Tram1, Trap1, Trib1,
Trib3, Trio, Trip13, Trmt10a, Trmt2b, Trnp1, Trnt1, Trps1, Tsc2, Tsc22d1, Tshz1, Tspan13, Tspan5, Tspyl2, Tsr1, Ttc3, Ttc38, Ttc39b, Ttc8, Ttf2, Ttyh2, Ttyh3, Tubgcp2, Tulp3, Tut4,
Tvp23b, Twf1, Twist2, Txndc11, Txndc5, Txnip, Txnl1, Uap1, Uba5, Ubac2, Ube2h, Ube2j2, Ube2k, Ube3b, Ubfd1, Ubr1, Ubr5, Ubtd2, Ubxn4, Ubxn8, Uchl1, Ufsp2, Ugcg, Ulk1, Unc119,
Unc119b, Unc50, Upp1, Uqcc3, Usf3, Uso1, Usp1, Usp11, Usp14, Usp16, Usp21, Usp22, Usp25, Usp36, Usp39, Usp40, Utp14a, Utp15, Utp18, Vasn, Vcam1, Vcan, Vcp, Vdr, Vegfa,
Vegfd, Vill, Vldlr, Vma12, Vmac, Vps13c, Vps13d, Vps29, Vps37c, Vps39, Vps72, Vps9d1, Vsig10, Vwa8, Wasf1, Wasf2, Wdfy2, Wdr19, Wdr31, Wdr36, Wdr77, Wdtc1, Wfs1, Wipf2, Wipi2,
Wnk1, Wnk4, Wnt7a, Wnt7b, Wnt9a, Wrn, Wrnip1, Xbp1, Xpnpep1, Xpot, Yars2, Yipf3, Yipf5, Ypel1, Yrdc, Zbtb12, Zbtb14, Zbtb21, Zbtb22, Zbtb4, Zc3h4, Zc3h7b, Zc3hav1l, Zcchc10, Zcchc24,
Zdhhc2, Zdhhc9, Zer1, Zfand1, Zfand2a, Zfhx2, Zfp41, Zfp90, Zfpl1, Zfpm2, Zfta, Zfyve27, Zhx1, Zhx3, Zmpste24, Zmym3, Zmym4, Zpr1, Zswim6, Zwint, Zzef1

Study: GSE129143
